MOGS
Homo sapiens, Harmonizome dataset CM4AI KOLF21J CRISPRi Gene Perturbation Atlas

mannosyl-oligosaccharide glucosidase. This gene encodes the first enzyme in the N-linked oligosaccharide processing pathway. The enzyme cleaves the distal alpha-1,2-linked glucose residue from the Glc(3)-Man(9)-GlcNAc(2) oligosaccharide precursor. This protein is located in the lumen of the endoplasmic reticulum. Defects in this gene are a cause of type IIb congenital disorder of glycosylation (CDGIIb). Two transcript variants encoding different isoforms have been found for this gene. [provided by RefSeq, Mar 2009] (NCBI Entrez Gene Database, 7841)

Set type: gene perturbation
Association: gene-gene perturbation associations by differential expression of gene A following perturbation of gene B
Measurement: gene expression by RNA-seq

Increased expression (192):
SAMD5, PPM1L, COL6A5, NECTIN4, NOD2, SH2D7, F5, ASB15, C10orf90, GPR179, GFRA3, CACNG2, CARMIL3, MINAR2, KIRREL2, ABCC3, CYP27B1, DES, ARL5C, TFPI, NRN1, CCDC110, LAPTM5, IL22RA1, MS4A4E,
CHRND, CD274, AGTR1, SOX1, HTR6, PDE6C, BTC, UGT1A8, UBA7, TJP2, PTGER2, NOTUM, ABCG5, SLC5A11, PECAM1, TUBB1, FOXR1, SLC28A3, UCP1, LRRC55, OSR2, CYP4A11, RNF166, TUBB4B, SSTR1,
RGPD4, SLC22A10, SCARA5, SPDYE9, G6PC1, DENND11, TMPRSS6, GRAP, CLEC6A, SDR16C5, ROPN1, TEX13C, CLEC20A, DNAAF19, C3orf85, FAM240C, ANKRD42-DT, NPIPA6, C20orf204, CALHM4, LHFPL7, PNPLA1, ZAR1L, NPIPB9, TNFRSF14,
PCDHA1, SLC35D3, FOXD1, ACTL10, ZNF436, NKX3-1, SIM2, MIP, FRK, PLEK2, OR2D3, TACR2, GSC, PRR18, SLC9A3, SLC9A2, LRTM3, WFDC10A, POF1B, KLHL1, CXCR6, KLF1, PRM1, SLC32A1, WFDC1,
GOLGA6D, NIM1K, FNDC9, ITGBL1, MT1A, GH2, PLGLB2, ECM1, DNAJC22, PRSS53, APOH, PCDHGB4, FAM177B, NPFFR1, NYX, ACTR3B, MSMP, INSL3, KCNA7, ESPNL, CCDC170, FOXS1, VAV1, PDCD1LG2, SPATA9,
CLEC4D, MAB21L1, GABRR3, IRGC, CHI3L2, PPP1R14C, FBXO47, CYP27A1, MZB1, OC90, CLEC2B, MROH2A, KIF19, KIF11, KCNK16, MMP12, ANGPTL6, TMEM52B, VPREB3, PCDHGA11, ZNF804B, LONRF3, FOXJ1, GNRH2, LGALS2,
LDHC, NMUR1, CHRNA10, CRX, PADI4, ITPKA, ZBED6, RHAG, GCM1, HTR4, MED23, FBLIM1, TGM2, LRRC38, USF1, MAP1LC3A, PRAP1, TNS1-AS1, SLC22A24, CCL27, H3C7, MTG1, ZNF800, ZFP14, PAFAH1B2,
NAT14, SH3PXD2B, PI4KB, DPP4, ROR2, C14orf132, HIPK3, TRIM16, DNHD1, SOX9, FAM193A, PTGIS, RFK, NAT10, ITFG1, RYBP, F2RL1

Decreased expression (95):
HSP90AA1, CASS4, NOXA1, ODAD4, CNRIP1, IL23A, OSBPL7, MUC6, TMEM97, WNT3A, SERF1B, SCRG1, COX7A1, MICAL2, SLC22A11, DOT1L, BLACAT1, ELF4, C19orf38, PLEKHB1, MEI1, SCN2B, FGD3, IZUMO3, NXPE1,
CFAP141, TRIR, OTOA, PSPH, YPEL4, CSGALNACT2, TMT1B, DPCD, PRDM6, GRIPAP1, C2CD5, NOP16, MYOT, PRRT1, SLC45A3, KCNAB3, LYSMD1, LOC124902694, PLK3, MAU2, LSMEM2, HLA-DOB, GPNMB, CATIP, SOD2,
SKAP1, MAPK3, BAHCC1, TRIM52, SYN3, SCX, SRA1, CEACAM20, KLHL26, GDPGP1, GRIN2C, RASSF6, SPHK1, CEND1, ADCY2, RRM2B, HIGD1C, RBP1, RGS5, GTF2H5, CISH, LRP1B, NAV3, CASP10, EFHC1,
HLA-DRA, SLC61A1, HNRNPD, DNAH9, SUGCT, NAA10, DCAKD, ANGPT4, PRKAR2B, MRPL50, NR3C2, NSUN6, DEF8, MMADHC, PRR3, TBC1D31, MATCAP1, LIMD1, TM9SF4, FAM110C
